MGS119 Murine diaphragm v hindlimb PMID 14681298
Mus musculus, Enrichr library SysMyo Muscle Gene Sets

Study: PMID:14681298
Set type: genes differentially expressed in disease samples or models against controls
Resource: http://sys-myo.rhcloud.com/

Down-regulated or lower (11):
Nek7, Stbd1, Sms, Pdlim3, Ank1, Atl2, Mybph, Mstn, Parm1, Aqp4, Cd8b1
